Setd8 Strategy Reactivation High-Risk GSE81626 3
Homo sapiens, Enrichr library RNAseq Automatic GEO Signatures Human

Study: GSE81626
Set type: genes differentially expressed between conditions of a GEO RNA-seq study

Up-regulated or higher (250):
FAS, MIPOL1, SULT1C2, ELAVL2, CLN5, TNFAIP3, PLA2G2D, AP4S1, CTD-2311M21.2, TCAF2, SGIP1, TDRKH, RPS20P15, ZSCAN30, ADAM32, FDFT1, SYT12, HMGCS1, STEAP4, TFPI, LGR5, PHB1P19, AC023908.1, TEX9, HRH4,
RAET1E, ITK, MSH5-SAPCD1, SESN2, WFDC11, GLIPR1L1, POPDC2, RP11-214J9.1, CTD-2165H16.3, SHISAL2A, UBASH3B, RP11-365D9.1, BLK, AC007325.2, SAT1, TAS2R18P, BAX, RORC, GARRE1, CTD-2021K4.1, GBP4, RABL2A, RNGTTP1, SIK1, SLC12A4,
KLHL24, WASH5P, CBR4, AC113404.1, NPHP3-ACAD11, KITLG, DHCR24, EIF4EP2, RP11-512F24.1, RPL12P20, MSMO1, RP11-100G15.12, PLK2, HERC5, SLC24A5, CCDC144BP, OPRM1, MTND3P22, RP11-38C17.1, TMEM132E, CEP43, P2RX2, BP-21264C1.1, MVK, FGF13,
INPP5D, RP11-452D2.2, CEMIP2, LANCL3, HHAT, BBS1, C17orf78, SNX18P3, SCN4B, HNRNPA1P54, INKA2, PLK3, HNF1B, NOPCHAP1, RP11-536C10.3, RP11-503N18.5, UTRN, KCNMB2, MVD, DRAM1, MROH8, TNFSF14, CYP4F3, CELP, H1-0,
FCRL5, SEC14L4, RP11-624J6.2, NIM1K, NXNL2, CCDC122, RIN3, SPATA18, CTD-2535L24.2, DDB2, PRODH, RP11-288H12.3, IKBIP, TMT1A, ANGPT4, KCNJ3, ZMAT3, STARD4, ACSM2A, RP11-272L13.4, MYCBPAP, CATSPERD, GDF15, SAMD3, BEAN1,
RP11-474L11.5, H4C15, NECTIN4, ZNF844, ASCC3, SSBP2, THAP12P2, SHOC1, AKR1B15, RP11-201O14.1, OR11A1, MYLK3, HSD17B2, RP11-680E19.1, AC012513.4, TP53INP1, INSIG1, ANGPTL3, DAB2, RWDD4P1, KHDC4, HEPHL1, NOTCH1, PHLDA3, ASB4,
SCART1, HLA-DQA1, XXBAC-B562F10.11, AL513412.1, FMN1, SESN1, CSF1, RPS27L, HSPA4L, SAG, ASPN, TMEM191C, TAS2R64P, EFHC1, RP11-241F15.1, TAS2R30, RALGAPA1P1, RPS2P44, SLC15A1, RRM2B, TNFRSF10B, PGF, RP11-108K14.8, CFLAR, RP11-169L17.3,
STAC, SPATA6L, ANKRD10, CXADR, TBCK, GBE1, AC013429.5, BAIAP2L1, MT-CO3, CREBRF, CYP51A1, NRG4, OGN, PLOD2, TNFRSF10A, ECM2, MX2, BIRC3, SQLE, TPH2, BTG2, TIGAR, LIF, NTPCR, NMNAT1,
CATIP, RP11-752G15.4, GALNT17, EDA2R, VN1R51P, CACNA1A, CFAP69, TAS2R20, SLC38A6, RPL17-C18orf32, POLR2J3, VIM, IDI1, PLEKHS1, NSDHL, ADGRV1, ACTA2, YPEL5, RCVRN, PPL, ARL17A, GALT, NPAP1, CDKN1A, FRMPD2,
CFAP276, PIDD1, HMGCR, B4GALNT2, XAF1, RP11-58E21.1, ADCY2, PAX7, CCDC80, M1AP, CARINH, SRP72P2, LILRB4, LDLR, PON1, FCF1P7, FCGR2A, CIITA, PDE4C, GOLGA2P5, AC021876.4, KCNS2, MDM2, HSD17B7, CD46

Down-regulated or lower (250):
AC006486.9 AC009133.22 AC092835.2 AC127070.1 AC240274.1 ADGRA2 ADISSP ADNP AL513122.2 ALDH16A1 ANKRD30BL ANKRD52 ANP32B AQP10 ARHGDIA ATF7 ATP2A2 ATP2B4 ATP5F1D ATP5MF-PTCD1 BCL9 BCORL1 BEND3 BRD4 C14orf132
C1QTNF4 C6orf62 CAD CASP2 CCDC85B CCNF CCNI CD320 CDC25B CDR1 CEMP1 CHAMP1 CKAP4 CLIP3 CNTN2 CORO1A CTD-3074O7.11 CTDNEP1 CTXN1 DAP DHX33 DIAPH1 DLGAP4 DPYSL3 EGFR
ENG ENTREP3 EPRS1 FAM222B FAM53B FHOD1 FLNB FLNC FSCN1 GABPB1 GARS1 GCAT GNAO1 GPRIN1 GRK6 GSE1 GSTP1 H1-3 H1-4 H1-5 H2AC13 H2AX H2BP2 H3-7 H3C13
H3C4 H4C9 HIP1 HK2 HLA-V HNRNPA3 HNRNPD HNRNPR HNRNPUL2-BSCL2 HPRT1 HSP90B1 HSPA1A HSPA1B HSPA5 HSPBP1 IFRD2 IGF2 IGF2BP1 IL17RD INHBA INO80B-WBP1 KHDRBS1 KHSRP KLF16 KLF7
L1CAM LAMTOR4 LIMK1 LRFN3 LRRC3 LZTS1 MALSU1 MAML2 MAP1B MAP2K3 MARK2 MCRS1 MEGF8 MEX3D MLXIP MON1A MRPL12 MTCL2 MYC NACC1 NAV1 NBPF1 NDUFB9 NF2 NFIC
NFIX NFYA NIBAN2 NOTCH3 NR2F6 NRXN2 NTHL1 NUDT3 OGFOD3 OLFM2 PABIR2 PABPC1 PACS1 PAFAH1B3 PAK2 PATL1 PCBP2 PCDH18 PCDHGC3 PDCD11 PEDS1-UBE2V1 PER3 PHGDH PIK3CB PIK3R2
PKNOX2 PLAGL2 PLEC PLEKHG4B PLOD1 PMEPA1 POLR2A POLR3H POLRMT POM121 POM121C PRIMA1 PRMT2IP PROSER1 PRPF19 PRPF8 PRRC2A PSAT1 PTGES2 PTPRF PYCR1 QSER1 RAB3A RAC3 RAPH1
RAVER1 RBMS2 RCN3 RGS19 RMI1 RNF26 RP11-281O15.7 RP11-2C24.9 RP11-343C2.9 RP11-574F21.3 RP11-641D5.1 RRP9 RSAD1 RTL1 SAPCD2 SBK1 SCARF2 SEC63 SERTAD2 SEZ6L SH3PXD2B SHC1 SKI SLC19A1 SLC25A22
SLC25A25 SLC39A8 SLC7A1 SLC7A5 SMAD3 SMARCA4 SMIM11 SON SPEN SPTAN1 SRD5A3 SRM SSH2 SYN1 TATDN2 TBC1D16 TBL1X TCF7L2 TEAD2 TKFC TLK1 TMEM121B TMEM160 TMEM201 TMEM204
TMEM52 TNS1 TRIB2 TRPS1 TSLIG3B TSPYL4 TTC3P1 TTYH3 TUBB2B TUBB4A UBE2D4 UBE2F-SCLY UBE2S UBQLN2 UCP2 USB1 USP14 VAMP2 VWA1 YARS1 ZFP69B ZMIZ1 ZNF32 ZNF423 ZNF618
